# ZNF213 (DataSet_03_376)

Organism: Homo sapiens
Source: KnockTF
Method: differential expression after knockdown or knockout of a transcription factor or cofactor; direction is not given

Most changed genes, in the source's order (500):
TMEM213, ZFAT-AS1, POC1A, NUSAP1, ZNF528, SPATA21, CSDC2, RPL37, FCER2, VWCE, MYH6, LY75-CD302, TRAP1, LY75, RYK, KRTAP26-1, CCDC144NL, HACD4, CLVS1, WDR49, DRICH1, PYDC1, UGT1A6, SDHD, USHBP1,
TMEM115, CELA3B, FGF2, RSKR, TCEA2, ITPKC, GDF11, PRICKLE3, AGPAT1, HLA-J, PCDHGC5, PCDHGC4, MGC2752, PCDHGA8, ASB7, PCYT2, DCDC2B, CGB3, MEIS3P1, SPATA22, AMN, DNAJB7, ZNF511, SREK1, STARD9,
ANKRD36BP2, MSMP, IGF2, AQP1, RNF103, GAS2, CCL4L1, ZC3H11A, SNORA41, FAM151A, CCDC7, GLYR1, SAP25, RWDD3, CT45A3, MIR93, FIMP1, IGSF22, GATA6, NT5C1B-RDH14, CYS1, PRSS54, UBN1, PIGY, ASB3,
MSH6, TBC1D3B, ALX3, CLDN22, TNFSF12, PGBD3, DDOST, TNFSF12-TNFSF13, ZNF821, TCF3, MRAP, CEMP1, CNTFR, GUCA1A, ZIK1, FNTA, SLC4A1, MAP2K7, YOD1, SLC46A2, NINJ2, UGT1A7, RFPL3, UGT1A10, SEC16B,
GP1BB, PPAN-P2RY11, TSSK2, NPM1, CCDC85A, EEF1A1, GDF5, HOXD10, MAGEB10, C11orf48, GAS5, HELLS, A2M, UGT1A5, JUP, FBLN2, MORF4L2, FCGR1BP, ZAR1L, CNTD1, EPHA8, UTS2, ADH1A, OR51B4, SCARA5,
GRAPL, CAPN3, OR10T2, KCNC1, HOXB2, RPL23, LCT, THBD, SRGN, LAIR1, PARVG, DNASE1L2, OR51B5, KCNH7, TSC22D3, MRPL47, BEST2, PPP2R2B, PNN, STAB1, MTHFD2, RPS26P11, TPM4, CASP6, KLHL3,
ADGRD2, SRMS, ANKRD6, CEND1, FOXA1, BTG2, SNORD48, OLFML1, C3, BLOC1S2, ARPP21, ANKS4B, RDH5, PHGDH, WSCD2, CS, EPB41L5, KCNB1, TBR1, ZNF385D, SMTNL1, ADAMTS14, CILP, PCMT1, RPL23AP64,
CXCR5, ANGPT2, GMFG, CHURC1, LPO, POU5F1B, ACTL6A, HNRNPC, PIGS, HNF1B, CPNE1, SNORD51, CUX2, TBC1D9B, FBXW12, SLC26A9, PSMB7, SLIRP-OT1, ANKRD33B, TNFRSF10D, SAMD9L, SNORA69, LCN10, NDUFB9, PPP1R14C,
COX8C, SLC6A17, FAM135B, PYROXD2, PRKAG3, IPCEF1, SPCS2, SSRP1, TXLNG, POLR2H, ST18, LRRN4CL, NPC1L1, EPHX3, ANKRD35, MEP1B, PYY, SKIL, GPR85, TES, ME3, MRPL23, HPGDS, DMKN, HS3ST3A1,
MLH1, FBXW8, PEX5L, MAG, BARX1, PRPS1L1, HOXD1, SELENOH, TRAPPC2L, MORC2, OPN1MW2, SDHB, GAPDH, PSMD6, CIDEA, GSTA2, SPRY4, CD22, TEX28, NCKAP1L, STRADB, SULT1A4, PRAP1, TSPAN16, KRT13,
PFKFB1, ASB9P1, TNFRSF6B, ZNF23, AHCY, SMC1B, VPS4A, HSPA6, STAC, TNS1, JAM3, HDX, ITGA10, ZNF880, ITPK1-AS1, ZNF385A, ARHGAP4, EFCAB5, MAGEB6, ADAMTS4, C10orf55, RPL3, BFAR, JAK2, SLC25A18,
ABCC9, PVALB, GALNT14, SNURF, GJC1, NFASC, TMEM186, HSPA13, SCLY, GPR45, USF1, IFT38, IL2RG, TBX3, SPACDR, SYT3, TTBK1, NR0B2, HDHD5, LGALS2, GNG3, STPG3, FUNDC1, MIR4327, TXNIP,
PES1, VANGL2, RYR3, PLGLA, MDFIC, SCUBE3, CCN3, SEC23A, DYNLT2B, HSPB9, TPT1, OSBPL9, ANXA6, THUMPD1, CALR3, APOL1, TRIM43B, CCDC116, TFAP2C, AXL, ITGA8, CDK16, TCL6, NEUROG2, BTG1,
LST1, SMURF1, SNORD91B, PKD2L1, AGPAT5, BCO1, ESX1, ESPNP, ABCF1, PRP4K, TKT, SNORA64, PANK3, DCUN1D3, FDFT1, KCNS1, SPN, C20orf203, SLC16A7, MCTS1, PCDHGA7, MRPL52, RIMBP3C, LINC01465, PRDM10,
SLC7A10, LCN6, SLC34A3, CD247, GABRG2, DUSP22, TAF11, CREB3L4, DPM2, HPSE2, CYP2B7P, HOXB4, MAP3K15, TBCK, MIR30C1, POLR1B, CPEB4, NRL, RPF2, LPCAT3, EVX2, STAG3, GBP7, SPRYD4, LY6G6C,
RPL35A, BTN2A1, HAS3, EPB41L2, SLX1B, SNORA81, VIRMA, SLC23A3, HNRNPA1, SLCO2B1, DCAF10, ANKLE1, STAR, ATG10, COL8A1, AK2, RABAC1, SPATA31H1, TSPAN11, PDGFRB, STRA6, VSTM2L, AMY1A, CBY1, CFAP77,
RRN3P1, DNAJB3P, SNORA21, BRD7, ELFN2, MIA, SPECC1, SAXO5, MX2, KCNMB2, C18orf32, APOL6, MC1R, ATPAF1, MAML2, RNASET2, STOX1, KCNU1, ALDOC, RALGAPA1, EIF1, SPATA20, ASXL1, RAP1B, SNORA17B,
ALG11, CALHM3, NT5C1B, MED23, SLC34A1, OTOA, BMPER, SH3D19, RANBP6, MMACHC, PPP4R2, B3GNT4, LMO3, RPL4, SLC44A4, AK1, CCDC89, POGK, CCDC60, SIGLEC8, ESPNL, TMEM217, C2CD2, ZDHHC4, NOS2,
RHD, TPD52, SRFBP1, MTTP, SELENOP, ARHGAP28, PDE10A, PTGS1, SAMD14, ZNF395, RWDD1, FAM3B, MIR3677, ZFP3, SNORD75, BEX5, KRT35, ORMDL2, MCEMP1, NTN3, RAB40C, GPC3, XKR7, SRPK2, DIO2,
NRIP2, KCNK4, CBR4, MUC2, SNORA62, SLC26A4, ANXA8L1, ZBED6, PLEKHG7, HUNK, H2BC5, MIOX, KCND3, RPL10L, TMPRSS6, KCNIP2, HLA-DRB6, KLHL30, MIR1914, MMS22L, SEC62, GRK6, TLE2, DDIT4, VWF
